Ivabradine (hydrochloride)_BT-474
Homo sapiens, Harmonizome dataset Tahoe Therapeutics Tahoe 100M Perturbation Atlas

Ivabradine (hydrochloride) perturbation in BT-474 cell line (Tahoe Therapeutics)

Set type: drug perturbation
Association: gene-drug perturbation associations by differential expression of gene following drug perturbation
Measurement: gene expression by RNA-seq

Increased expression (100):
VMP1, RPL23, ZMYND8, NDRG1, HSP90AB1, ACSS2, ENO1, MCL1, GPRC5A, TSC22D2, ACTG1, ITGA3, SET, NCOA3, YWHAZ, MYH9, TOM1L1, APLP2, RPS3, CEP250, FBXL20, HSP90AA1, ANKRD12, GBE1, NIBAN2,
TMEM165, RPL19, PRELID2, PTMA, SERPINA3, P4HA1, VEGFA, LRRFIP1, TOP6BL, AHNAK, SRCIN1, UGCG, SYNE2, NPM1, MYL6, DSPP, FTH1, MDM2, PABPC1, APP, RAD51B, POTEF, GRB10, FAM13A, RNF19A,
YAP1, LUC7L3, NAMPT, ITGA2, TPD52, BNIP3L, RPS6KA3, PCBP2, TPM3, KDM7A, SRRM2, DSCAM, HNRNPU, BBX, DYNC1H1, BZW1, CEMIP, ZNF292, FBXO32, ANKRD36C, ASPH, ZBTB20, PTPN12, CCNY, YEATS2,
ARHGAP26, ITGB1, KDM2A, DNAJC5, FLNB, CDH15, RPL3, RPS12, EEF2, RAB6A, FOXO3, KLF7, SBF2, USP9X, IPO7, PARP14, HNRNPA1, VAPB, PPP1R9B, IDH2, ESYT2, USP53, HSPA8, UBA6, TMEM45B

Decreased expression (100):
CATSPERB, CDK12, TRPS1, THSD4, ERBB2, CCND1, NEDD4L, NTN4, ACACA, HSPA5, ALCAM, INPP4B, PTPRK, SERPINB3, PSMD3, NAALADL2, YWHAB, LGALS12, KAZN, CYP1B1, SERPINB4, TRAPPC9, DNAH14, EHMT1, FNDC3A,
INSR, RARRES1, GNB1, BCAS1, GAPDH, GLCCI1, PBX1, TNS3, NT5C2, MED13L, DDX5, RAB1B, NCAM2, ARFGEF2, ITFG1, TTC6, DYNLRB1, IL1RAPL2, OLA1, HLA-C, ZFAND3, HMGB1, NF1, INTS6, ATF6,
DUSP16, NFKB1, RAB7A, NRP1, SHANK2, ERBB4, GPC5, NRCAM, FNDC3B, SYNRG, HMGCS1, AGR2, LOC102724023, H1-0, TPT1, CLIP1, EXT1, ST3GAL1, CUX1, S100A9, PLCB4, SPTSSB, S100A8, SLC12A2, TP53INP2,
ITCH, ANK3, SH3RF1, MKLN1, RPL34, FASN, RPS24, GALNT10, RPL35A, ARHGAP32, ANKRD30A, PDIA3, PATJ, OSMR, STXBP4, NCOA7, XBP1, SMIM14, RIMS2, TBC1D8, SEPTIN11, TRIM37, GRB7, IER3, TOX3
